Set: Norovirus Infection Primary Marrow-Derived GSE111642 1
Species: Mus musculus
Database: Enrichr library RNAseq Automatic GEO Signatures Mouse
Study: GSE111642
Set type: genes differentially expressed between conditions of a GEO RNA-seq study

Up-regulated or higher (250):
Pofut2 Rela Elmo3 Gbgt1 Clec4n Notch2 Tmed2b Slc26a11 Gpr157 Clic3 Leprotl1 Dclre1b Lmo4 Zfp672 Psmd3 Hcfc1r1 Nsun5 Atf1 Nfkbie Tzmp1 Trim34b Oaf Psmd7 Clec4e Btg1
Gpr162 Ovol3 Mvd Ccdc125 Slc6a9 Cd300lf Gnb1 Lhfpl2 2300009A05Rik Harbi1 Ulk1 Arrdc4 Ralgds Gpr65 Vegfa Wwc1 Bcl2a1a GM43796 Tmem37 Birc3 Spry4 4933430I17Rik 2310011J03Rik Tspan3 Serpinb8
Ppp1r12b Ticam2 Brms1 Dbr1 Nupr1 Aars1 Sqstm1 Ass1 Ncf1 Gm28557 Csf1 Mfsd12 Esr1 Whrn Traf1 Psd Sh3bgrl3 Maml1 Brat1 Tut1 Lrrc42 Soat2 Fbxw5 Gem Nr1h3
Cnot11 Cited2 Gm7805 Ccrl2 Cers2 Zbtb39 Slc7a5 Prr13 Atf4 Odad4 Agrn Faap100 Ifitm6 Uros Gpat3 Cd86 Jmjd4 Rassf4 Slc43a2 H2-Q5 Lrrc61 Slc4a7 Ms4a4c Rhbdd1 Irf2bp2
Agpat4 Cdkn1a H2-Q6 Trp53inp2 Zfp458 Ankrd55 Coasy Szt2 Klf13 Tent5c Tnip3 Slc60a2-ps2 Ptger2 Slc2a6 Tymp Camk2n2 Gm6055 Tlr2 Atp6v0c-ps2 Ly6i Rhox8 Sema4b Cib1 Rnaset2b Gm6264
Mapk7 Sh2d6 Icam1 Ninj1 Tsc22d3 Gapt Lyset Ypel3 Flrt3 Nfkb2 Manbal Rnf44 Gbp11 N4bp2l1 Pin4 Phyhd1 Cx3cl1 Gpr137c Gm4202 Ric8a Timmdc1 Tnfrsf1b Ptafr Lst1 Gramd1b
Retreg3 BC048403 Dock5 Slc39a3 Tm9sf4 Maff Adgb Kctd21 Slc3a2 Cars1 Dnah12 Rffl Gm42791 Peli1 Rnasek Siglec1 Zfp503 Zfp213 Slc41a3 Ppp1r27 Spata13 Cd52 Fam32a Scn1b Trp53
Ms4a8a Pstpip2 Fgr Ghitm Trib3 Nfkbib Cnppd1 Htatip2 Tmem221 Kynu Rundc1 Atf6b Ddit3 Mthfd2 Slc25a33 Adprh Relb Mmp17 Gng11 Ptms Slc9a1 Ercc3 Pde4b Fcer1g Arg2
Zfp574 Pvr Sesn2 Ring1 Ly6a Pde8b Gja5 Cox17 Acod1 Duxf5 Gpank1 Bcl2a1d H2-Q7 Oas3 Smg8 Cdc42ep2 Alg8 Lif Cd55 Nt5m Gpr84 Ctsk Slc38a7 Cd4 Arl8a
Csnk2b Grina Zswim1 Zc3h12c Robo2 Nadk Hexim1 Tnip1 Nfe2l1 Hmga1b Acsl1 Chac1 Srcin1 Ankrd24 Zfp608 Bach2 Arl5c Men1 Slc6a12 Ptger4 Rhbdd2 Gm20683 Diablo Stx11 Traf3

Down-regulated or lower (250):
Abcg2, Abi2, Adam8, Adamts10, Adamts1, Aldoc, Antxr2, Arhgap21, Armc2, Asf1b, Asrgl1, Atad2, Atp6v0a1, Atp8b2, Rad54l, Azin2, B3glct, Bhmt2, Blmh, Bltp2, Bnip1, Brca1, Brd9, Bri3bp, Brip1,
Btbd1, C2cd4c, Cables1, Camk2a, Ccdc152, Ccdc183, Ccn5, Ccne1, Ccne2, Ccnt2, Ccnyl1, Cd163, Cd28, Cd300ld, Cdc14a, Cdc16, Cdc6, Cdca2, Cenpk, Cenpu, Cep135, Cep63, Chaf1a, Chaf1b, Chek1,
Cinp, Clasrp, Clec2i, Creld1, Crem, Dcbld2, Dclk1, Ddah2, Cit, Dhx32, Dhx9, Dlg3, Dlgap5, Dnajc3, Dpy19l1, Dscc1, Dsg2, Dtl, E2f8, Enpp1, Espl1, Exo1, Ezh2, Fam241b, Fcgr3,
Fcgrt, Fhdc1, Fhod3, Fkbp9, Foxm1, Gk, Glipr1, Glp2r, Gm10134, Gm10146, Gm13836, Gm15459, Gm15460, Gm15560, Gm29383, Gnaz, Gpbar1, Gramd2a, Gtf2ird1, H1f3, H1f5, H3c1, Hace1, Hebp2, Hells,
Helz, Hipk3, Hmgb2, Il17rd, Incenp, Inip, Iqgap3, Itgax, Jmjd6, Kcnb1, Kctd12b, Kdm3a, Kif15, Kif26b, Kif3a, Kitl, Knl1, Kntc1, Lifr, Lig1, Limk2, Lpcat1, Lrp5, Lrp6, Lsm11,
Mad2l1, Mamdc2, Mapre3, Marchf7, Matr3, Mcm10, Mcm5, Mcm6, Mei4, Meis2, Miga1, Mki67, Mmp12, Mospd2, Mroh1, Mutyh, Napb, Napepld, Ncaph, Nlgn3, Nnt, Myc, Nrcam, Nrp1, Nsl1,
Nuf2, Nup210l, Nxpe5, Oacyl, Olfm1, Orc1, Osm, Palb2, Paqr4, Pdk1, Pdlim4, Phf19, Phka2, Phox2a, Pimreg, Pisd-ps1, Pak1, Plcb4, Plxdc2, Pm20d1, Pnisr, Pole, Pp2d1, Ppp1ccb, Prim2,
Prkcb, Pros1, Pygl, R3hdm1, Racgap1, Rad18, Rap2a, Rbfa, Rbm28, Rdm1, Ripor3, Rmdn2, Rmnd5a, Rnf150, RP23-355I5.3, RP23-99L5.2, Rpn1, Rrm1, Safb2, Selenop, Sertad4, Sh3bp5l, Ska1, Skp2, Slc1a7,
Slc25a23, Slc39a8, Slc45a3, Slc46a2, Smyd4, Snx24, Snx30, Sorl1, Sort1, Spag5, Spc24, Spef1l, Stag3, Stk26, Sulf2, Tbc1d4, Tcaf1, Tcf19, Tfdp2, Tm6sf1, Tmed8, Tmem120a, Tmem131l, Tmem191, Tmem198b,
Top2a, Tpcn1, Tpx2, Trmt10a, Trp53i11, Tspoap1, Ttc12, Tubb2a, Txndc5, Ugp2, Unc119, Usp30, Vav3, Vwa7, Wdhd1, Rad51, Zdhhc2, Zfand4, Zfp362, Zfp511, Zfp939, Zgrf1, Zmym4, Zmynd11, Zranb3
